Experiment: NR2E3 OE MOUSE GSE5338 CREEDSID GENE 2384 UP
Species: Mus musculus (genes given as human orthologs)
Database: ChEA3 benchmark signatures
Content: genes that go up after a single transcription factor is knocked out, knocked down or overexpressed (GEO study)

Genes (100):
ADGRF4, AGTPBP1, AHRR, AKAP12, ALPL, ANKRD29, ANXA2, AQP1, ASPHD2, B4GALT1, BTC, CADPS2, CAMK1D, CAPRIN2, CARTPT, CD47, CD8B, CDR2, CHSY1, CLDN25, CLEC5A, CNGA1, CNGB1, CNKSR1, CORO2A,
DEF6, DHRS3, DPYSL2, DYNLRB2, E2F6, EDN2, FBXL5, FHIP1A, FNIP2, FRMPD1, GADD45B, GNAZ, GNGT1, GPR152, HAPLN4, HEG1, HERC3, HEY2, HIPK3, HK1, HPCAL4, IRS1, ISL2, ITGA4, KCNJ14,
KLHL29, KLHL9, LRRC2, MAP1A, MBOAT1, MEX3B, MMD, MOGAT1, MT1A, MT2A, NDRG1, NR2E3, NUAK2, NUDT6, PCMTD2, PCOLCE, PDC, PDE6A, PDE6B, PHLDB2, PRKCA, PTPN20, RASGEF1A, RHO, RIPK4,
ROCK2, SAA2, SAMD4A, SAMD7, SEC22C, SELENOP, SERINC5, SETDB2, SGK1, SLC1A1, SLC24A1, SLC2A13, SPATA1, SPRY2, SRGAP1, ST8SIA1, TMEM35A, TNFRSF13C, TNNT2, TNPO1, TRIM54, YBX3, ZBTB18, ZFP36L2, ZFYVE28
